Organism: Homo sapiens
Source: KnockTF
Method: differential expression after knockdown or knockout of a transcription factor or cofactor; direction is not given

Most changed genes, in the source's order (500):
COL10A1, KANK3, PAPPA2, ATP1A3, ATP10B, LOC100288570, LOC388242, RGR, ZNF385D, FABP6, B4GALNT2, EFHB, UGT1A6, GP2, HTR1D, NFAM1, RPPH1, IRF4, KRT37, ENTPD1, HAO2, JSRP1, IGFALS, CSF1R, PRSS22,
HS3ST3A1, BCL11A, ALDH1A3, FPGT-TNNI3K, FBXL16, SLC17A8, SCUBE2, LOC100289361, TREM1, DNAJC25-GNG10, CREB3L1, NHS, SYS1-DBNDD2, NOL4, EPSTI1, TPPP, GFAP, FLT1, TECTA, RP1L1, CYP17A1, BHMT, CCDC73, LIPE, MYH7B,
CAND2, LAMP3, NAALADL2, TMEM121, VGF, SH3RF3, ARHGAP24, PCOLCE2, PTGS1, PACSIN1, COL6A3, FBN3, PDCD1, PRKG2, DYSF, MRAP, MLPH, SBK2, FYB1, CNTN4, PLIN1, ADAT3, HOXC8, CHRNA9, ELFN1,
GNG10, ARTN, PLCB4, COL12A1, ADAM8, CPLX1, RBP2, MDFI, C19orf18, KCNH4, SLC8A3, ESRP1, TRIM67, IHH, TSGA10IP, C11orf16, ARC, VDR, HSPA1A, H2AC19, SLC17A4, ALLC, TNFRSF11B, USH1G, C6,
HLA-DPA1, PRICKLE1, ADCY10, LRTM2, CXCR2, GALR2, LSAMP, PRR7, GDF1, RTL9, H2AC13, PHLDA2, WNT6, DNMT3L, H2AC15, MAFB, CHPT1, SPINK5, STARD8, SLC16A9, WFIKKN1, ALOX15, KSR2, SELL, DBIL5P,
PCDHGB6, SDCBP2, PLA2G2A, ACE2, TENT5C, CHADL, DPEP1, MACROD2, CST4, H1-4, CSPG5, LEKR1, ERC2, FBLN5, GRIN1, SUGT1P3, NOTCH3, MCHR1, CYP4F2, GPD2, GRIK4, ACAP1, GGT6, CIMAP1D, HSPA1B,
CD52, PITX1, ACTN3, PRSS8, TJP3, HCST, ATP2B3, IL23A, COL13A1, FAM151A, ANKRD44, LBP, MUC13, NSD1, FLJ21408, FBXO27, DNAH3, PRKCB, GPBAR1, CHI3L2, ZNF296, ALDH8A1, HAP1, ZFP91-CNTF, SNED1,
IZUMO1, SLC45A4, KLF8, CLEC4M, NRXN2, RIPOR2, EYA4, PTPRB, TMEM132B, PGLYRP2, EML5, ALOX12B, CIITA, MEIOC, SHISA9, PCDHGA12, CGN, ZNHIT2, THBS2, MDFIC, CLDN9, ARHGEF4, MAB21L4, TNFRSF1B, PODNL1,
SOX2, LIMS3, ENTPD8, NID2, RHBDL3, IQCN, CDC42EP5, PLCH2, COL1A1, SPINT2, FAIM2, GRM2, SLC6A13, IGFBP1, UPB1, NRP2, CPNE7, SLC26A4, EGR3, ARSJ, CLDND2, AMHR2, CUBN, ENG, RRAD,
SCAND1, EPHB3, RAB3IL1, CNDP1, NMT1, ITGAL, GBP3, GAL3ST1, CASP1, SUSD2, DOK7, LMTK3, HIC1, ADCY3, NOS3, LAMC3, RASGRP2, ICA1, TNFRSF9, ELN, LZTS1, SH2D3C, LRAT, THSD1, SLC26A7,
GRIP1, SHOX2, VXN, CSRNP3, BNIP5, GCGR, LOC440600, LINC02145, ST6GALNAC2, SLC12A3, TSPO2, KRT12, TREX2, HSD17B14, TTYH2, ADPRH, RASSF6, IRAG1, ANGPT2, RMST, SIGLEC14, ZNF423, FHAD1, PILRA, NOTCH1,
SBK1, TNFSF13B, PRSS35, CD19, PHYHIP, LIME1, ARHGEF33, SIRPB1, DKK4, MUC20, UPP2, SPDEF, LRRC17, CTRB1, MN1, PRKX, LILRA2, PCDHGA11, ZNF628, ZMYND12, IL15, ACYP1, LNX1, SLC11A1, COL6A1,
ITGB3, FMC1, TXNDC12, LRRC56, CDH23, PDGFRA, DYNC1I1, GTF2IRD2, CILP2, H3C2, CRTC1, GPR19, COL6A4P1, DEPDC1, BTN1A1, CDCP1, HINT3, SYT8, NANOS1, DLGAP3, EGF, NTNG1, C7, BCL2A1, SLC26A1,
RTN4RL2, CARMIL3, MSI1, RASL11B, BCAR1, HCN2, TRIM6, RNF112, SPTBN4, KCTD19, CROCCP3, PRRG2, ZNF385A, CFD, NDUFS7, FOXP2, BHLHA15, ARHGAP4, CHRND, OBSCN, TGM4, ANXA1, IMMP1L, ADAMTS7, KLK6,
BRSK1, LSR, CAMK2B, TRPV3, AHDC1, NEU4, ARHGAP22, CASS4, OPLAH, RTN4R, SLC16A2, CDHR1, PRODH, SULT1C2, C1R, LSM2, H2BC13, CD74, TMEM190, ST14, VSIR, STAB1, PRDM1, LIMCH1, SDK2,
MEF2C, MPP4, PTK6, PPP1R16B, COL9A1, VIPR1, PRKAG3, MUC5B, PREX1, HIVEP3, RFPL2, GFPT2, HCN4, AMIGO2, DUOXA1, FAM171B, LYPD1, SORCS3, RADIL, EXTL1, KNDC1, SYNPO2, FLJ13224, TMEM151B, SPEM1,
TMPRSS2, EMID1, SNHG28, CCDC154, S1PR3, PRR20D, LOC574538, GPR179, MAGEF1, JUNB, NOXO1, PLA2G3, RHPN1, DYNLT3, MMP17, TMED7-TICAM2, SLC26A9, ELF5, PIK3R3, COL2A1, HLX, SLC25A47, HS6ST2, SULT1A3, CACNG4,
CDHR5, E4F1, PCSK1N, TAL2, SLC22A17, TRAF3IP3, BRSK2, KDM6B, PLAAT2, BAAT, PLAC1, ELMO1, SP6, SPHK2, DND1, MMP23A, LAMB3, CRYBB3, TNNT2, BNIPL, PMEPA1, PRR12, LRRC43, CCDC116, ENHO,
TH, ZNF467, FPR3, GAS7, SERF1A, TSPAN13, APOM, ZDHHC11, CHGB, C1orf162, C8orf44, GMFG, CYP26B1, APOBEC3G, CDH6, CASZ1, HRAS, TSPOAP1, WNT8B, LYL1, CDKL4, C19orf38, ITIH4, GPR176, PHOSPHO1,
BIN1, APOBEC3H, ADRA1D, CCL20, AQP4, NPAS2, MRC2, PYGM, UNC5B, HSD17B3, SPAG8, CACNA1C, SOHLH1, MPPED1, RUFY4, FANK1, SCARNA17, EEIG1, RFPL4A, GPRC5B, RAB43, NXPH4, ACP5, AMN, SOX18

Perturbed factor: NONO (DataSet_02_93)
